Genotoxic agents overexpression responsive stress, PMC5874662 (Table1)
Homo sapiens, Enrichr library Table Mining of CRISPR Studies

Study: PMC5874662
Set type: hits from tables of published CRISPR screens

Genes (35):
AKR1C3 ALC1 ALDH3A1 BCL2 BMI1 BRCC3 CCND1 IGF1R MPG MYC NAMPT P21 PARP1 PIN1 PRPF19 PVT1 RAD51 RPA3 RPS3 SCYL1 SIRT1 SIRT2 SIRT6 SIRT7 SOD1
SOD2 STAT1 TP53 TRF2 TRX USP22 VASH1 WRAP53 XPA XRCC6
